Organism: Homo sapiens
Source: Enrichr library LINCS L1000 Chem Pert
Set type: genes differentially expressed after treatment with a drug or compound
Resource: https://clue.io/

Up-regulated or higher (59):
GADD45A, SPRY2, BMP2, FABP1, TWIST1, PTPRN2, IER3, SAT1, MYC, PLIN2, FASTKD5, EGR1, CCN1, FOSL1, HERPUD1, HSPA1A, NFKBIA, DLX2, ATF3, MT1E, CALR, SPRY1, SGK1, HSPA6, CEBPG,
OPHN1, SNAI2, SLC25A16, SDC2, NKX3-1, CHI3L1, NFIL3, CXCL1, CXCR4, TF, LEF1, DUSP2, DNAJB9, HSPA5, CXCL8, DDC, HSPA13, RRS1, ODC1, PCK1, SRPRA, AZGP1, CALB1, DNAJB1, LYZ,
SLC39A14, DUSP1, SCD5, HBEGF, WWP1, BCAS2, BAG3, CST3, XBP1

Down-regulated or lower (49):
ADAM10, AKAP7, ATP5IF1, CAMK2G, CAPN1, CDC25B, CDH1, CDK19, CYBA, DAG1, DAPK1, EGFR, ERBB2, FASN, HADH, HMG20B, HS3ST1, JPT1, KAZN, KIF20A, LGALS3BP, LIMCH1, LRBA, MTUS1, MYOF,
NR2F2, PGD, PGM1, PHKB, PLAAT3, PLPP2, PLS1, PPIC, PTPRF, RBM47, SELENOW, SKIC8, SLC16A5, SRPX, STAB1, STAT1, TACSTD2, TFPI2, TNS3, TP53, TPD52L1, TTC39A, UCHL1, ZNF185

Gene set: LJP005 BT20 24H-nilotinib-10
